CPC014 A375 6H-BRD-K50387473-10.0
Homo sapiens, Enrichr library LINCS L1000 Chem Pert

Set type: genes differentially expressed after treatment with a drug or compound
Resource: https://clue.io/

Up-regulated or higher (40):
- ADRA1A (adrenoceptor alpha 1A)
- AHCYL2 (adenosylhomocysteinase like 2)
- ANK2 (ankyrin 2)
- APMAP (adipocyte plasma membrane associated protein)
- ARHGAP28 (Rho GTPase activating protein 28)
- ARHGAP33 (Rho GTPase activating protein 33)
- ARHGAP35 (Rho GTPase activating protein 35)
- ASGR2 (asialoglycoprotein receptor 2)
- ASIC2 (acid sensing ion channel subunit 2)
- AURKA (aurora kinase A)
- BLM (BLM RecQ like helicase)
- BLNK (B cell linker)
- BLOC1S1 (biogenesis of lysosomal organelles complex 1 subunit 1)
- C6orf62 (chromosome 6 open reading frame 62)
- CA12 (carbonic anhydrase 12)
- CASP10 (caspase 10)
- CCL19 (C-C motif chemokine ligand 19)
- CFP (complement factor properdin)
- CYP2A6 (cytochrome P450 family 2 subfamily A member 6)
- DDB2 (damage specific DNA binding protein 2)
- EN1 (engrailed homeobox 1)
- ENPP1 (ectonucleotide pyrophosphatase/phosphodiesterase 1)
- FN1 (fibronectin 1)
- FUBP1 (far upstream element binding protein 1)
- GTF2E2 (general transcription factor IIE subunit 2)
- HESX1 (HESX homeobox 1)
- IL16 (interleukin 16)
- INVS (inversin)
- ITGA10 (integrin subunit alpha 10)
- ITIH3 (inter-alpha-trypsin inhibitor heavy chain 3)
- JAK3 (Janus kinase 3)
- KIF5B (kinesin family member 5B)
- KLC2 (kinesin light chain 2)
- NABP1 (nucleic acid binding protein 1)
- PSMG1 (proteasome assembly chaperone 1)
- RNF34 (ring finger protein 34)
- SMYD3 (SET and MYND domain containing 3)
- TADA3 (transcriptional adaptor 3)
- TMEM230 (transmembrane protein 230)
- VPS26C (VPS26 endosomal protein sorting factor C)

Down-regulated or lower (33):
- AKT1 (AKT serine/threonine kinase 1)
- ANKRA2 (ankyrin repeat family A member 2)
- ARID3B (AT-rich interaction domain 3B)
- BCAR3 (BCAR3 adaptor protein, NSP family member)
- CAPN6 (calpain 6)
- CDH3 (cadherin 3)
- CDKN2D (cyclin dependent kinase inhibitor 2D)
- DYNLT3 (dynein light chain Tctex-type 3)
- EPHA3 (EPH receptor A3)
- EPS8L2 (EPS8 signaling adaptor L2)
- FGA (fibrinogen alpha chain)
- FGFR3 (fibroblast growth factor receptor 3)
- FOXG1 (forkhead box G1)
- IFNA14 (interferon alpha 14)
- IFT122 (intraflagellar transport 122)
- MAPKAPK2 (MAPK activated protein kinase 2)
- MMP2 (matrix metallopeptidase 2)
- MRM2 (mitochondrial rRNA methyltransferase 2)
- NALF2 (NALCN channel auxiliary factor 2)
- NRIP3 (nuclear receptor interacting protein 3)
- NUS1P3 (NUS1 pseudogene 3)
- PARP1 (poly(ADP-ribose) polymerase 1)
- PIK3R3 (phosphoinositide-3-kinase regulatory subunit 3)
- POP4 (POP4 ribonuclease P/MRP subunit)
- PRP4K (pre-mRNA processing factor kinase PRP4K)
- PTPN1 (protein tyrosine phosphatase non-receptor type 1)
- RBKS (ribokinase)
- RECK (reversion inducing cysteine rich protein with kazal motifs)
- RFX5 (regulatory factor X5)
- TAFAZZIN (tafazzin, phospholipid-lysophospholipid transacylase)
- TDRD3 (tudor domain containing 3)
- TSPAN3 (tetraspanin 3)
- ZNF10 (zinc finger protein 10)
